Organism: Homo sapiens
Source: Harmonizome dataset CMAP Signatures of Differentially Expressed Genes for Small Molecules
Set type: small molecule perturbation
Association: gene-small molecule associations by differential expression of gene following small molecule perturbation
Measurement: gene expression by microarray

Increased expression (99):
FZR1, SETBP1, DNMT3A, IL1RAP, MAL, TIMP3, CEACAM4, BAIAP3, SAMD4A, SLC6A16, KIR3DX1, APOM, TBC1D22A, CFAP70, ACACB, CHN2, IFT54, MSI1, CYP2A7, ADAM29, ATF6B, PLLP, NF2, NAB1, AHNAK2,
HLA-DPA1, HEMK1, OXCT2, TEK, REC8, COL7A1, OMG, IDS, AKT2, CASP10, ATP1A2, ADGRL1, CLCN4, HCN2, CACNB1, RGS10, MTRR, SNHG14, ANXA2P3, NMNAT2, MX1, KIAA0319L, SYNJ2, TBC1D2, DAPK1,
STS, DIAPH2-AS1, COL5A2, ZFP64, ZNF682, INHBA, SPDEF, H2BC14, RRN3P1, TSPAN9, CELP, PRPH2, RUNX1T1, SHARPIN, MED16, CNN1, SLC35E2A, GIMAP6, H2AX, PLAC4, COL1A1, CDC42BPA, RASA3, ISG20L2, N4BP2L2-IT2,
WNT10B, BTBD8, ELAC2, ADH7, ANGPTL2, TCF3, RAPGEF5, BIRC3, TAF6L, IL17RC, DLGAP4, CHRNA6, IGHG1, TDRD12, RASIP1, TUBA4B, SERPINF1, DDX28, LSS, DAPK3, LEPR, URB1, ZSCAN32, SPRY2

Decreased expression (99):
ABCC2, AKR1B10, AMH, AMPH, ANKRD2, ARHGDIG, ARPIN, ATAT1, BAHCC1, BAHD1, C8orf44, CCDC71, CD74, CD80, CD83, CEL, CHRNA9, CLIP4, COX6A2, CPED1, CTAGE1, CTDP1, CYP26A1, DBF4B, DEFA4,
DGAT1, DRC3, DSCAM, DUSP9, EEF2KMT, FAAP24, FAM120C, GADD45G, GAMT, GLB1L, GNAZ, GTF2A1, HAMP, HEY2, HOXC5, HS3ST2, HSPB6, IBSP, IFIT1, IL2RG, IQSEC2, KCNA6, KCTD7, LEFTY1, LEFTY2,
LGALS4, LIF, LTC4S, MYO15A, NDOR1, NEUROD1, NIPAL2, NLRX1, NOTCH4, NPFFR1, NPY4R, PARP12, PCDHGB6, PDE8B, PDK4, PIM2, PKD1L1-AS1, PLAC1, POPDC3, PPARG, PRKCE, PTDSS2, RAB30, RALGPS2, RCAN3,
RHOBTB2, RNF122, RUSC2, S100A9, SCG2, SERPINB5, SLC8B1, SNAPC2, SNTA1, STAG3, TBX19, TCN1, TCTN2, TEP1, TNS2, TRANK1, TRIM21, UNC119, USP19, XDH, ZNF219, ZNF230, ZNF280A, ZNF304

Gene set: pheniramine-4130
